Organism: Mus musculus
Source: KEA3, kinase perturbations GEO library
Content: genes that change after a single kinase is perturbed (GEO study)

Genes (254):
1110002E22Rik, Ccdc7b, Rnf225, 2310033P09Rik, Snhg26, 2810021J22Rik, 2810427A07Rik, 2810428J06Rik, 2900054C01Rik, 2900072G11Rik, 3110001I22RIK, 4632427E13Rik, 4930486L24Rik, 4933411B09Rik, 5031439G07Rik, 5430427G11Rik, 9430019H13Rik, Aars1, Adam18, Adgrd1, Adora3, Aen, Agpat3, AI594671, Aldh3a1,
Alox12, Alox5, Aoc3, Aqp8, Arf2, Armc6, Aven, Azin1, B230325K18Rik, BB211804, BC100530, Bend3, Bpifc, Brd9, Btla, C130013H08Rik, C230076A16Rik, Capn2, Ccdc86, Ccnb1ip1, Ccnj, Ccnyl1, Cd244a, Cdr2, Cela1,
Cish, Cltrn, Clu, Cpa2, Creld2, AIM1, Csrnp2, Ctla2a, Ctla2b, Cttn, Cxcr2, D9Wsu90e, Daglb, Ddx21, Dennd2c, Dlg3, Dnaja1, Dnajc27, Dok2, Dph2, Dusp14, Dynll1, Eda2r, Elac2, Emc8,
Enc1, Entrep3, Fgl2, Fosl1, Frmd4a, Frmd6, Furin, Gadd45g, Galnt2, Gan, Gemin5, Gfod2, Glod5, Gm16630, GM19827, Gm7967, Gp1ba, Gpatch4, Gpr155, Grwd1, Gzmb, Gzmc, Gzmm, Havcr2, Hba-a2,
Hexim1, Hgh1, Homer1, Hras, Hs6st1, Hsf2bp, Hspa2, Hsph1, Id2, Ift74, Il34, Inf2, Ippk, Itga6, Kcnn4, Klhl42, Klhl6, Knop1, Kti12, Lat, Leng1, Lgals3bp, Lhpp, Lig4, Lmna,
LOC100505026, LOC100505278, LOC101056043, LOC102635290, LOC677008, Lrpap1, Ly75, Lyz2, Map2k3, Mars2, Mcl1, Mettl13, Mettl25, Mir17hg, Mir1949, Mndal, Mob1b, Mrpl48, Msra, Mtmr10, Mx1, Myct1, Mylk, Ncdn, Neb,
Nlrx1, Nop16, Nt5dc3, Nuak2, Oaf, Padi2, Pak6, Paqr7, Parvb, Pde5a, Peg12, Pf4, Phlda3, Pik3r5, Pilrb1, Pinx1, Pitpna, Piwil2, Plec, Plekho2, Polr3d, Ppa1, Ppbp, Ppcs, Ppfia1,
Pstpip1, Pwp2, Rab26os, Rbak, Rbm19, Ripk1, Rnf150, Rnf183, Rnf19b, Ro60, Rrp12, Rrp9, Rtn4, S100a4, S100a6, Sco2, Selenos, Sell, Selp, Sema4a, Serpinb9, Serpinb9b, Sertad1, Sfpq, Sh2d1b1,
Slc14a1, Slc19a2, Slc22a23, Slc27a1, Slc30a1, Slc35d1, Slc35e3, Slc36a2, Slc51a, Slc5a3, Slc5a6, Slc6a20a, Slc6a4, Slx9, Snhg3, Snrpd3, Snx24, Socs3, Sorbs1, Specc1, Spp1, Stox1, Syt16, Taf1c, Tatdn2,
Tes, Tha1, Thg1l, Tmppe, Tnf, Tnfrsf12a, Tnfrsf21, Tnfsf14, Tnfsf9, Tns1, Tpst2, Trap1a, Treml1, Trpc6, Tsc22d1, Tsen54, Tsr1, Tsr2, Txnrd1, Tyw3, Ubxn8, Upp1, Usp17la, Usp18, Usp54,
Vps37b, Wdr77, Zbtb38, Znfx1

Set: JAK1 DRUGINHIBITION MOUSE GSE38335 SAMPLE 1941
